Organism: Homo sapiens
Source: Enrichr library LINCS L1000 Chem Pert
Set type: genes differentially expressed after treatment with a drug or compound
Resource: https://clue.io/

Up-regulated or higher (145):
KCNA2, TCTN1, TJAP1, KXD1, NAXD, LSM14A, PLCE1, ABCA1, CFH, BSPRY, KLHL9, CPD, PDE4DIP, AURKA, ITGB1BP1, PCNA, ADRA2A, GOLGA2, HUNK, ITCH, IGFBP1, TADA3, GAPDH, FOXC2, ITSN1,
NRF1, INVS, AGER, PTK2B, KAT7, KCNMA1, NPHP4, DTNB, ADCYAP1, PMPCA, EVI5, ITGB4, CNKSR1, NREP, ALOX5AP, LIMCH1, JAG2, NR0B1, ESS2, IL17RC, NR3C1, ANP32A, TBC1D1, MPIG6B, PNLIPRP2,
ACTG1, AMZ2, DTL, ERG, GRIK1, ADCY1, ST3GAL6, EDEM3, RFC2, CA4, DDX3X, DICER1, BMP3, ARHGEF3, TAF4, KCNN4, JPT2, MAPRE3, TMEM97, ZNF586, TGFBR2, ITGA2B, CLOCK, DBH, ADH5,
PHGDH, SYNGR3, NSUN6, ZNF329, RNF34, ERLIN1, IGHM, CCR3, IL16, CCR9, GTF3C2, ANKRD12, SMC1A, IL27RA, CMAS, CDHR1, KCNA10, KIF22, DPM2, GPATCH1, DNAI2, MELK, NPBWR2, APOE, ASRGL1,
CUL9, ITGB3, POLD4, ATP5F1D, HDAC6, EPS8, VWA7, HERC6, PAX4, NR2F6, NPRL3, CDH3, FBXO9, TAFAZZIN, RARB, MNAT1, NR0B2, HSPH1, KIF5C, EP300, C5, EPHX2, CCND1, FUBP1, TNFAIP8,
PMP22, CCL25, RELB, ACTL7A, CEP76, HNF4G, CAPRIN1, MAU2, LAMB4, HSP90B1, ABI2, APEH, TRIM13, RBM15B, WASHC3, PRPF18, IFT122, MARS1, ATAD2, PRY

Down-regulated or lower (62):
- ACKR4 (atypical chemokine receptor 4)
- ADCY2 (adenylate cyclase 2)
- AKR1C1 (aldo-keto reductase family 1 member C1)
- ARHGAP25 (Rho GTPase activating protein 25)
- ARID5B (AT-rich interaction domain 5B)
- ARL2BP (ARF like GTPase 2 binding protein)
- ARMH3 (armadillo like helical domain containing 3)
- ART3 (ADP-ribosyltransferase 3 (inactive))
- ASGR1 (asialoglycoprotein receptor 1)
- ATP9A (ATPase phospholipid transporting 9A)
- B4GALT7 (beta-1,4-galactosyltransferase 7)
- BABAM2 (BRISC and BRCA1 A complex member 2)
- BCL2A1 (BCL2 related protein A1)
- BCL7A (BAF chromatin remodeling complex subunit BCL7A)
- BEND5 (BEN domain containing 5)
- BMAL1 (basic helix-loop-helix ARNT like 1)
- C1orf21 (chromosome 1 open reading frame 21)
- CA14 (carbonic anhydrase 14)
- CALCB (calcitonin related polypeptide beta)
- CALR (calreticulin)
- CAPNS1 (calpain small subunit 1)
- CAPRIN1 (cell cycle associated protein 1)
- CBX8 (chromobox 8)
- CCDC33 (coiled-coil domain containing 33)
- CCDC40 (coiled-coil domain 40 molecular ruler complex subunit)
- CD7 (CD7 molecule)
- CENPM (centromere protein M)
- CEP135 (centrosomal protein 135)
- CEP57 (centrosomal protein 57)
- CHRD (chordin)
- CNTNAP1 (contactin associated protein 1)
- CREBBP (CREB binding lysine acetyltransferase)
- CRNN (cornulin)
- CYP2A7 (cytochrome P450 family 2 subfamily A member 7)
- DAXX (death domain associated protein)
- DCP1A (decapping mRNA 1A)
- DCPS (decapping enzyme, scavenger)
- ECEL1 (endothelin converting enzyme like 1)
- EGFR (epidermal growth factor receptor)
- EID1 (EP300 interacting inhibitor of differentiation 1)
- EPB41L1 (erythrocyte membrane protein band 4.1 like 1)
- EYA2 (EYA transcriptional coactivator and phosphatase 2)
- FOXG1 (forkhead box G1)
- FXR2 (FMR1 autosomal homolog 2)
- GMIP (GEM interacting protein)
- HBS1L (HBS1 like translational GTPase)
- IL6 (interleukin 6)
- JMJD6 (jumonji domain containing 6, arginine demethylase and lysine hydroxylase)
- KIF20A (kinesin family member 20A)
- L1TD1 (LINE1 type transposase domain containing 1)
- LSR (lipolysis stimulated lipoprotein receptor)
- MYL9 (myosin light chain 9)
- NR1H2 (nuclear receptor subfamily 1 group H member 2)
- OPLAH (5-oxoprolinase, ATP-hydrolysing)
- PSMB10 (proteasome 20S subunit beta 10)
- PSMD9 (proteasome 26S subunit, non-ATPase 9)
- RC3H2 (ring finger and CCCH-type domains 2)
- RPN1 (ribophorin I)
- SACK1E (scaffolding CK1 anchoring protein E)
- STAT5B (signal transducer and activator of transcription 5B)
- TGFBR2 (transforming growth factor beta receptor 2)
- TPD52L2 (TPD52 like 2)

Gene list: CPC002 HA1E 6H-bcl-2 inhibitor-10.0
